Set: Self-Renewing Multipotent Substrate Stiffness GSE83584 1
Species: Homo sapiens
Database: Enrichr library RNAseq Automatic GEO Signatures Human
Study: GSE83584
Set type: genes differentially expressed between conditions of a GEO RNA-seq study

Up-regulated or higher (250):
ABCA5, ABHD16A, ABHD8, AC009060.1, AC026348.1, AC255361.1, ACSM2A, ADAMTSL4, AL513122.2, ANKH, ANO1, ANXA9, AP000275.65, ARMCX6, AXIN2, B3GNT9, B9D2, BCO2, BPNT1, BTBD6, BZW1P2, C1orf56, C7orf25, CA12, CACNA1D,
CARD14, CATSPER2P1, CCDC102A, CCDC69, CCDC71, CCNI2, CD101, CD55, CEMP1, CENPP, CFAP410, CH17-64J14.4, CHIC2, CKAP4, CKMT2, CLK4, CMPK2, CNDP1, CNTN1, COBLL1, COLQ, COMMD9, COPE, COQ4, CPE,
CPED1, CRIP2, CSF3R, CSRNP1, CTD-2192J16.17, CTNNBL1, CTSL, CXCL12, CXXC1, CYSLTR2, DACT3, DBNL, DCAF6, DDIT3, DDR2, DEPTOR, DLG2, DLG5, DLST, DUSP15, DUSP28, EFNA2, EIF2S2P3, EIF3CL, ELAC1,
ELP5, ENOX1, ENTPD3, EPB41L3, EPC1, EPHX4, F2RL2, FADS6, FAM135B, FAM156A, FAM20A, FBXL14, FDX1, FGF4, FILIP1L, FNIP2, FOXI3, FRMD7, GALNT6, GLE1, GLIPR2, GOSR2, GPRC5A, GRHL2, GS1-114I9.3,
GTF2H2C_2, GTF2IP1, GTF2IRD2, GTF2IRD2B, GUCA1A, HEY2, HGSNAT, HS3ST3A1, HTR2B, ICAM2, ID1, ILKAP, ITGB8, JMJD4, KCNK2, KCTD2, KLHL14, KRT7, LAYN, LBH, LCMT2, LIN7B, LPGAT1, LRMDA, LURAP1,
LYPD6, LYPLAL1, MAEA, MAPK8IP2, MARCKSL1, MCM9, MDP1, MMP11, MORN3, MST1, MUM1, MYO3A, NAA40, NAB2, NAV2, NCALD, NDRG2, NHERF1, NKX3-1, NNT, NRP1, NUTM2A, ODC1, ORAI3, OVCA2,
OXSM, PAK6, PCDH7, PCDHA4, PCP4L1, PDE3A, PDK4, PEX11G, PGCKA1, PHF11, PIPSL, PLPP3, POMGNT1, PPP4C, PRTFDC1, PSD4, PTGES3L-AARSD1, PVR, PXMP2, QDPR, RARS2, RASGRF1, RBBP8NL, RBM45, RCBTB2,
RCOR3, RFTN1, RGL4, RHOJ, RIMS2, RP1-34B20.21, RP11-146B14.1, RP11-231C18.3, RP11-343C2.9, RP11-468E2.4, RP11-561B11.2, RP11-598P20.5, RPL17-C18orf32, RPS3AP34, RPS6KB2, RRP7A, SAC3D1, SAMD11, SARM1, SCAND2P, SDC4, SEMA6D, SERF2, SERTAD4BP, SGK3,
SHD, SHE, SKAP2, SLC10A3, SLC16A9, SLC2A11, SLC30A4, SLC35F2, SMAD1, SOCS2, SPPL2A, STAG1, STX18, SULT1A1, SVOPL, SYNPO2, TCF25, TCTA, TEX261, THRA, THSD7A, TLCD2, TLL1, TMEM132E, TMEM254,
TMEM51, TMTC1, TP53I3, TP53TG5, TPM1, TRIM47, TRMT2A, TULP1, TXNL4B, UBE2Q2, UBXN10, USH1G, USP27X, USP43, VIPR2, VMA22, VTI1A, XKR4, ZFYVE27, ZMIZ1, ZNF324B, ZNF552, ZNF701, ZNF713, ZSCAN25

Down-regulated or lower (250):
WDR53, CPSF1P1, PGM2L1, ABCA3, MSH5-SAPCD1, FRMD4A, SERPINE1, FAAH2, ASAH2B, EXTL3, ZMAT3, FBXL16, PRH1-PRR4, FHIP1A, RDM1, ZIC5, POU3F1, RGMB, AP005901.1, ZNF391, SNAI3, KHDRBS2, MMP16, NPY1R, ZFYVE28,
LRRC20, FRMD3, BTN3A3, ZFAND6, TAC4, PTPN3, GARIN1B, SPECC1L-ADORA2A, RRAGD, ACAD11, RP4-595K12.2, HEYL, GNL3LP1, TM7SF3, ANKRD50, USP32P1, WSCD1, CLGN, XPR1, GPR160, ZNF385B, PLEKHH2, IRS2, SLC25A53, CGREF1,
RP11-686D22.7, RAB33A, FGFBP3, TOB1, CH17-5A7.1, RTN3, LRRC8B, CAPRIN2, USP45, ZDHHC9, ABCC1, KIF21B, ZNF835, ATF7IP, CCNG1, SIPA1L3, FZD5, ALDH1B1, SLC6A15, PADI2, CNPY1, CNTNAP1, ZNF57, RHEBL1, CADM2,
MPC1, NOTCH1, AQP4, ISG15, OR2H2, CCDC110, SLC17A7, INPP5D, TUNAR, ZIC2, POU6F2, ATCAY, SLC17A5, ST8SIA5, GRB14, UGCG, GRIK2, DGKH, COL4A4, BBS9, PAIP2B, PPP2R2C, ZCCHC18, STK38L, CCSAP,
ODCP, SEPTIN4, RGMA, OR2A9P, PTCHD4, PPM1E, TESC, ARHGEF10, SERPINA5, KYAT1, KLKB1, RP11-677M14.6, DLGAP1, FCHO1, TMEM52, LCTL, ADSS2, RP11-526D8.11, PLAUR, RAB38, ABCB6, RP11-686D22.3, IL1A, SNRPA1, NPR1,
CRABP1, KCNS3, CDKN1A, PKLR, GBP1P1, PCDHB16, ZNF157, GAS2L3, AR, TUBB4A, DPYSL3, VSNL1, RUMY2, MICB, CHRNA3, ADGRB1, IGSF1, DYNC1H1, SH2D3C, MT-CO1, BRSK2, SLCO5A1, PHYHIP, NR6A1, DTX1,
PPP4R4, LANCL3, CYFIP2, ELOVL5, SPATA18, OCLN, ZNF850, ILRUN, ATP1A2, FRMD5, PIPOX, ABCC2, NPM1P40, AFF2, PTPRN, ADRA2B, ITGA4, SLCO3A1, H3-3A, SCG5, RP11-435I10.4, GATM, SSH2, DDB2, SLC44A3-AS1,
SYNGR3, CTNNA3, RP3-454G6.2, COTL1, NFASC, CTD-2331H12.5, TENM1, PIK3CD, TCN2, TSPAN7, HES6, GEMIN8P4, RAB3IP, ITGA3, FILIP1, SLC1A1, CD177, RNF169, CHODL, SCARB1, TAS2R3, RP11-163E9.2, SOHLH2, G2E3, ELP4,
NPTX1, ETS2, IFIT2, C14orf39, CHRM3, ZNF204P, CXCL6, CNNM1, SFRP2, CDH2, NME1-NME2, RP11-574K11.31, LRIG1, PADI1, NUTM2E, ATP2A3, LPAR3, GEM, HLA-F, PADI3, BTN3A2, STAT3, C1R, TENM3, ADAM23,
GPC2, GAP43, CAPN11, ETV7, PDGFA, PRKCB, ITPR3, NEDD4L, SOX2, BTN3A1, CCNYL1, NUDCD2, TLR3, PIK3R5, ACOXL, OSGIN1, SYT1, RNF130, EDA2R, MEIOB, WDFY1, TEX56P, DNER, CTC-326K19.6, CRIP3
